Organism: Homo sapiens
Source: Enrichr library Sciplex Drug Perturbation Signatures 2025
Set type: genes differentially expressed after treatment with a drug or compound
Resource: https://jaspar.elixir.no/

Up-regulated or higher (500):
AAK1, AARS1, ABCC1, ABCF2, ABI1, ABTB3, ACLY, ACTN4, AFTPH, AGFG1, AGO2, AHCY, AK4, AKR1B10, AKR1C1, AKR1C2, AKR1C3, ALDH1A1, ANKRD26, ANXA1, AP1G1, APRT, ARCN1, ARF1, ARHGAP11B,
ARPC3, ASAP1, ASXL2, ATAD5, ATMIN, ATP2B1, ATP2B4, ATP5F1B, ATXN7L1, AURKB, B4GALT5, BASP1, BAZ1B, BCAP31, BICD1, BLM, BMPR1B, BOP1, BPTF, BRAF, BRCA1, BSG, C5AR1, CABIN1, CACNA2D1,
CACNB4, CADM2, CALM1, CALM2, CALR, CALU, CAMK2N1, CAMKMT, CANX, CAPN2, CARMIL1, CAVIN1, CBX3, CBX5, CCAR1, CCDC80, CCNY, CCT3, CCT7, CDC123, CDC42EP3, CDIN1, CDK6, CDR2L, CEACAM6,
CEBPZ, CENPP, CEP112, CEP350, CEP55, CEP89, CERT1, CGGBP1, CHCHD2, CHD3, CHD9, CKAP4, CLASP2, CLTC, CMC1, CMIP, CNKSR3, CNOT1, COA1, COBL, COMMD1, COMMD2, COPE, COX4I1, COX6B1,
CPNE4, CPSF1, CSE1L, CSPP1, CTCF, CYBC1, CYP4F11, DCAF7, DCBLD2, DCLK2, DENND1A, DENND5B, DHCR7, DHX36, DHX57, DLG1, DLGAP3, DMXL2, DNA2, DNAH14, DNAJA1, DNAJC5, DNAJC9, DNM2, DPP9,
DSG2, DST, DUSP16, DYM, EBF1, ECT2, EEF1D, EIF1, EIF2AK1, EIF2B4, EIF4G1, EIF4G3, ELF3, EMSY, ENAH, ENO1, EPB41L1, EPB41L4A, ERC2, ERCC6L2, EREG, ETFA, ETV6, EXOC4, EXOC5,
EYA3, FADS2, FAM168A, FAM222B, FAM91A1, FAN1, FANCG, FANCI, FANCL, FBXO11, FBXO22, FBXO36, FBXW7, FGFR1, FLNA, FLNB, FLYWCH1, FOXJ3, FTL, FUBP1, FUCA2, G3BP1, GAPDH, GATAD2B, GATD1,
GCLM, GCNT2, GFOD1, GFOD2, GGA3, GINS2, GLS2, GNB1, GOLGA2, GPBP1, GPC3, GPC6, GPS1, GPX2, GRIN2B, GSPT1, GSTCD, GSTO1, HACD2, HARS1, HDGF, HEATR1, HECTD1, HERC2, HIVEP1,
HMGB1, HMGCS1, HNF1B, HNRNPD, HNRNPH1, HNRNPUL1, HSP90AA1, HSP90B1, HSPA4, HSPD1, HSPH1, HUWE1, IGF2BP1, IGSF1, ILF3, INVS, IRAK2, IRS2, ITPA, ITSN2, JAG1, JMJD1C, KANK1, KIAA0232, KIF14,
KIF21A, KIF5B, KLHL5, KMT2C, KPNA6, KPNB1, KRT8, KRT81, LDAH, LHPP, LMAN1, LMTK2, LOC112694756, LONP1, LPP, LRRC58, LSM3, LTN1, LYPLA1, MALT1, MAML3, MAP2K2, MAP3K20, MAP3K5, MAP4,
MARCHF6, MARCHF7, MARK3, MBNL1, MBNL2, MBOAT7, MDH2, MED13, MESD, METTL15, METTL5, MFF, MGST1, MICAL3, MKRN1, MLLT10, MLLT3, MORC4, MPHOSPH9, MRS2, MRTFA, MRTFB, MTIF2, MTPN, MYEOV,
MYO1B, MYO5A, MYO5C, MYO9B, MYOF, N4BP2L2, NACC2, NBAS, NCAPD2, NF1, NFATC2IP, NGLY1, NIPAL3, NIPSNAP1, NONO, NQO1, NR3C1, NRCAM, NSD1, NSD2, NT5C3A, NUDC, NUP93, NUSAP1, OGT,
OLA1, ONECUT2, P3H4, PA2G4, PACSIN2, PARD3, PARD6B, PBX1, PCM1, PCNA, PDE4B, PDGFRL, PDS5B, PDSS1, PDXK, PDZD8, PFKFB3, PFN1, PHB1, PHF14, PHF20L1, PHF3, PHGDH, PIP4K2A, PKM,
PLBD2, PLEKHA5, PLEKHA6, PLOD2, PLS3, PM20D1, POFUT3, POLA1, POLR1A, POLR2C, POLR2L, POTEF, PPA1, PPP4R3B, PPP6R1, PRDX1, PRELID1, PRKAG2, PRKAR2A, PRKCE, PRPF40A, PRR14L, PSMB5, PTGES2, PTMA,
PTMS, PTOV1, PUM1, PUS1, QRICH1, RAB10, RABGAP1L, RAD51B, RAP1GDS1, RB1CC1, RBFOX2, RBM15, RCOR1, RDX, RECQL, RNF168, RNFT2, ROBO1, RPL10A, RPL36, RPL39, RPLP2, RPS13, RPS21, RSRC1,
RTN4, RTTN, S100A10, S100A4, S100A6, SASH1, SCD, SCRIB, SEC62, SEL1L, SEMA3C, SEPTIN7, SET, SF3B2, SFXN1, SH3BGRL, SHKBP1, SHLD2, SIDT1, SIK3, SIPA1L1, SIPA1L3, SLC20A2, SLC30A5, SLC38A6,
SLC9A7, SLCO3A1, SLIT3, SLX4IP, SMC6, SNRPB, SNTB2, SNX24, SOX6, SPC24, SPC25, SPOP, SPTBN1, SRGAP2, STAT1, STK38, STRBP, SUZ12, SYMPK, SYNRG, SYT1, TAOK1, TBC1D22A, TBC1D5, TBCD,
TCAIM, TGFB2, TGIF1, TGOLN2, TJP1, TMCC1, TMEM120B, TMEM131, TMEM160, TMEM184B, TMEM65, TMPO, TNPO2, TNPO3, TNRC18, TOB2, TOP2A, TPD52L1, TPM3, TRAM1, TRAPPC12, TRIP12, TRIR, TRNP1, TRRAP,
TSPAN14, TTC27, TUBA1B, TUBB, TUBB4B, TUFM, TXNRD1, TYW1B, UBA1, UBB, UBE2O, UBL4A, UBQLN2, UGDH, ULK4, USP24, USP25, USP33, UTP20, VAPB, VEZT, VKORC1L1, VPS13D, VTI1A, WDR11,
WDR62, WNK1, WWTR1, XPC, XRCC6, YBX3, ZBTB1, ZC3H15, ZC3H3, ZC3H7A, ZCCHC2, ZDHHC5, ZFAND5, ZFC3H1, ZFP36L1, ZFX, ZNF277, ZNF281, ZNF292, ZNF407, ZNF507, ZNF592, ZNF609, ZNRF3, ZSWIM6

Down-regulated or lower (499):
XIAP, NEDD9, FN1, DARS1, QSER1, ATXN2, PON2, FGA, AGR2, MTFR1, ZNF518A, LNX1, ABCC3, TEAD1, NRG1, RAP1B, KIAA1217, KDM3A, PLA2G4A, LDHA, MAP3K9, BIRC6, RICTOR, LTBP1, LITAF,
DOCK10, ZBTB25, HERC4, CSNK2A2, XBP1, TNRC6A, EXT1, SERINC5, REEP3, ETNK1, CPPED1, LETMD1, C2CD3, TRPM7, GRAMD1A, MUC5AC, ARID4B, IGFBP4, PACS2, TCF12, ENSA, PATJ, VPS72, NBEA, GABRB3,
NPAS2, WDR26, NFU1, PSD3, CYP24A1, TRIM5, FAM219A, ARHGAP5, GPRIN3, UNC13B, FHIT, RPL7L1, IQGAP2, ITGA3, LTAP1, SLC35F3, MATN2, POLR2A, PGM2L1, FNBP1, TPM4, RBL1, EPS8, ANXA2, ATRX,
YIPF5, EMP2, STXBP1, SUPT6H, GIT1, ZBTB20, CSRP1, PIAS1, PDE4D, ABHD3, CA12, TMSB10, DMWD, RNF34, SVIL, PTGR1, PIGL, PKP4, TNRC6B, NLK, EEIG1, TMTC2, PITPNA, PPARG, USP48,
GNPDA1, FEZ2, ITGB5, ZCCHC7, NCOA1, SMC5, RPSA, MYADM, ESYT2, FCHSD2, KMT5B, MAPK9, EPHX1, SPICE1, TMC5, SMIM44, PIKFYVE, PDLIM5, CACUL1, AHCYL2, RAPH1, PHACTR4, RBM6, LRP10, ADGRG6,
ZFHX3, ARPC2, SLC39A11, KIAA1958, LHFPL2, TUBGCP5, KPNA2, IL1R1, PPP1R12B, LAMA5, POGZ, CDKAL1, PDE8A, BAZ2B, SLC25A37, LPGAT1, USP3, ASCC3, TMOD3, GPRC5A, SMAD2, RBFOX3, CREBRF, ERBB3, DSCAM,
ICE2, SPTLC2, ANKRD17, RHOF, MAVS, PIGU, PCED1B, SMIM14, RPS17, CCSER2, SPATA7, RBM33, SSR3, DHX34, PDXDC1, SMG6, FNDC3B, HMGN1, AZIN1, BOD1L1, R3HDM1, PLEKHG2, MRPL13, FUS, VGLL4,
FOXP1, RPS6KB1, PAK4, PGK1, CDK13, UTRN, TECPR2, FGD6, ARGLU1, HSPBAP1, ERI3, NFIB, MDM2, SLC2A3, CD46, UBE2B, CAMSAP2, PTTG1IP, TXN2, GPATCH8, RPS5, SH3D19, ALKBH5, RPS2, RARRES1,
IREB2, PKN2, ATOSA, CCT4, RPH3AL, RPL15, FBXL17, ETF1, VCL, NEDD4, SHANK2, LRP6, NOVA1, HECW1, SCAI, MYO10, GNAQ, ABCC4, RPS19, CYRIB, ANKRD44, NTN4, GBE1, IARS1, ATP6V1H,
CNTNAP3B, ZNF148, TANC2, PTPRM, ZBTB35, CDA, TLK1, ACACA, DGUOK, HSPA9, PTPN4, SLTM, SEPTIN11, ANXA4, BAIAP2L1, WDR33, NECTIN2, PLCB1, THSD4, MFHAS1, RACK1, RPL13A, TRIO, STRN3, P4HB,
RPS16, PIK3CB, CP, PCDHB16, PRKCA, EXOC6, NR6A1, ARHGAP12, SLC25A13, SFXN5, PCNX1, PCNX2, TRAPPC9, ATXN3, RANBP17, RNF19A, CSTPP1, IQCB1, USP8, SEZ6L2, KNL1, NOP58, ZNF644, SQSTM1, SFTPA2,
DENND4C, CLIP1, GSE1, RIN2, DEAF1, UBE3C, SREK1, NEMF, MYO1D, KSR1, ANXA13, MAP4K3, ATP9A, RNF213, GOLPH3L, MYO1E, PFKP, KYNU, MYO15B, RPLP1, PLEC, CYSTM1, HSPG2, CD55, TOGARAM1,
CDR2, YWHAZ, SLC7A11, NAMPT, HIP1, IGFBP3, USP36, SLC22A3, TACC2, RPL28, ST8SIA4, MAGI2, BRIP1, AP2A2, PAPPA, RNF145, CSNK1A1, DNAAF5, RIMKLB, RGS20, CTPS2, SCARB1, VMP1, NR1D2, IMMP2L,
LSM12, TTC28, KAT6B, AUTS2, COMMD10, AAGAB, NCOA2, GRN, TAF1, SMOC1, ARID1B, RHPN2, RPL23A, SSH2, RBM39, PRTG, ZNF618, ATP6V1E1, TBCE, CTSD, WWP1, ATF6, RPS9, DCAKD, LDLRAD4,
FCGBP, WDR45B, NNMT, DTNB, CLASP1, MBD5, TFPI, CTNNA1, BCAS3, SPPL2A, PTPRA, SPTAN1, ZMIZ1, ATG7, PHACTR2, RNF38, CNTN1, MLPH, ATE1, EPS15, FOSL1, MUC5B, TMEM41B, PTGES3, SMAD3,
CLYBL, ARHGAP26, THSD7A, IDE, RPS11, VCP, CREB3L2, NVL, CDH17, VSIG10, GON4L, LRMDA, DOCK5, ARSL, FGB, MORF4L2, CLDN2, MTUS1, CAMTA1, ZFAND6, CCND3, SLC23A1, ROCK2, FMN1, CASK,
LASP1, KCNJ14, FAF1, PIR, SEPTIN6, TAF3, PTPRG, TTC39B, MAP3K2, CNOT4, ANK3, SMURF2, FAM177A1, LLGL2, GTF3C2, SNRNP200, DUSP5, LIMD1, GTF2IRD2B, TP63, ACBD3, EHBP1, ABL1, SLC25A29, RNF115,
USP34, SLC25A2, ABL2, TRA2A, GDA, GRK3, PTPN2, GALNT15, GPCPD1, RFWD3, NFAT5, KMT2A, RPS18, STX5, RPS6KA3, PRPF3, EWSR1, COL4A5, MTHFD1L, PLAUR, PLEKHH2, CDC27, PDIA6, ARHGEF28, DGKD,
PARVA, VPS13B, ST6GAL2, AOPEP, PER2, CHPT1, R3HDM2, CMTM8, CLIP2, TMBIM6, RSRC2, CEP192, DCAF6, KIFC3, EFL1, IBTK, CCDC91, ELL2, FNBP4, PRKCI, CFH, CYBA, FAM107B, IL6ST, DNAAF9,
PDE7A, MBTD1, PUM2, FILIP1, WRN, CACNA1D, SLC38A2, ERRFI1, PILRB, TNFRSF1A, NFIA, AUH, SPAG9, TMEM165, JUP, FANCC, TMSB4X, RHBDD1, PLD3, ARIH1, ADAM17, POM121, PNPT1, NCOA3

Gene set: A549 ALTRETAMINE 10UM 24H
